ranitidine-2088
Homo sapiens, Harmonizome dataset CMAP Signatures of Differentially Expressed Genes for Small Molecules

Set type: small molecule perturbation
Association: gene-small molecule associations by differential expression of gene following small molecule perturbation
Measurement: gene expression by microarray

Increased expression (98):
- ABAT (4-aminobutyrate aminotransferase)
- ADAM5 (ADAM metallopeptidase domain 5 (pseudogene))
- AHI1 (Abelson helper integration site 1)
- AIRE (autoimmune regulator)
- AK1 (adenylate kinase 1)
- ANXA2P1 (annexin A2 pseudogene 1)
- APLP2 (amyloid beta precursor like protein 2)
- ASAP3 (ArfGAP with SH3 domain, ankyrin repeat and PH domain 3)
- ATP9A (ATPase phospholipid transporting 9A)
- BICDL1 (BICD family like cargo adaptor 1)
- C1QL1 (complement C1q like 1)
- CALD1 (caldesmon 1)
- CDKN1C (cyclin dependent kinase inhibitor 1C)
- CHGA (chromogranin A)
- CNOT4 (CCR4-NOT transcription complex subunit 4)
- CREB5 (cAMP responsive element binding protein 5)
- CYLC1 (cylicin 1)
- DHRS9 (dehydrogenase/reductase 9)
- DLX2 (distal-less homeobox 2)
- DMTN (dematin actin binding protein)
- DNAJB12 (DnaJ heat shock protein family (Hsp40) member B12)
- DOK4 (docking protein 4)
- ERCC4 (ERCC excision repair 4, endonuclease catalytic subunit)
- ESRRA (estrogen related receptor alpha)
- FABP3 (fatty acid binding protein 3)
- FLJ22184
- FN1 (fibronectin 1)
- FOXRED2 (FAD dependent oxidoreductase domain containing 2)
- GMEB1 (glucocorticoid modulatory element binding protein 1)
- GNG4 (G protein subunit gamma 4)
- GPR85 (G protein-coupled receptor 85)
- GSTA3 (glutathione S-transferase alpha 3)
- H1-4 (H1.4 linker histone, cluster member)
- H4C4 (H4 clustered histone 4)
- HAL (histidine ammonia-lyase)
- HCN2 (hyperpolarization activated cyclic nucleotide gated potassium and sodium channel 2)
- HIC2 (HIC ZBTB transcriptional repressor 2)
- HNRNPU (heterogeneous nuclear ribonucleoprotein U)
- HOOK1 (hook microtubule tethering protein 1)
- KDM5C (lysine demethylase 5C)
- LBX1 (ladybird homeobox 1)
- LOC729164
- LRRC37A4P (leucine rich repeat containing 37 member A4, pseudogene)
- LYPD3 (LY6/PLAUR domain containing 3)
- MAPK8IP3 (mitogen-activated protein kinase 8 interacting protein 3)
- MCL1 (MCL1 apoptosis regulator, BCL2 family member)
- MCM9 (minichromosome maintenance 9 homologous recombination repair factor)
- MIIP (migration and invasion inhibitory protein)
- MRAS (muscle RAS oncogene homolog)
- MRTFA (myocardin related transcription factor A)
- MTCP1 (mature T cell proliferation 1)
- NOP14-AS1 (NOP14 antisense RNA 1)
- ORM1 (orosomucoid 1)
- PACS1 (phosphofurin acidic cluster sorting protein 1)
- PAX4 (paired box 4)
- PIP (prolactin induced protein)
- PLPPR4 (phospholipid phosphatase related 4)
- PPP1R7 (protein phosphatase 1 regulatory subunit 7)
- PPP2R1B (protein phosphatase 2 scaffold subunit Abeta)
- PRKAR1B (protein kinase cAMP-dependent type I regulatory subunit beta)
- PTPRN2 (protein tyrosine phosphatase receptor type N2)
- RBFOX1 (RNA binding fox-1 homolog 1)
- REST (RE1 silencing transcription factor)
- RIBC2 (RIB43A domain with coiled-coils 2)
- RNF126P1 (ring finger protein 126 pseudogene 1)
- RPS6KA6 (ribosomal protein S6 kinase A6)
- RUNX3 (RUNX family transcription factor 3)
- SBNO1 (strawberry notch homolog 1)
- SEMA4A (semaphorin 4A)
- SEMA4D (semaphorin 4D)
- SERGEF (secretion regulating guanine nucleotide exchange factor)
- SLC30A5 (solute carrier family 30 member 5)
- SMG7 (SMG7 nonsense mediated mRNA decay factor)
- SMURF1 (SMAD specific E3 ubiquitin protein ligase 1)
- SPTBN2 (spectrin beta, non-erythrocytic 2)
- STAM2 (signal transducing adaptor molecule 2)
- SUGP1 (SURP and G-patch domain containing 1)
- SWAP70 (switching B cell complex subunit SWAP70)
- SYNE3 (spectrin repeat containing nuclear envelope family member 3)
- TACC1 (transforming acidic coiled-coil containing protein 1)
- TFAP2B (transcription factor AP-2 beta)
- TGFA (transforming growth factor alpha)
- TGFBRAP1 (transforming growth factor beta receptor associated protein 1)
- TIAM1 (TIAM Rac1 associated GEF 1)
- TLR2 (toll like receptor 2)
- TMEM231 (transmembrane protein 231)
- TMEM63A (transmembrane protein 63A)
- TRIM23 (tripartite motif containing 23)
- TRIM25 (tripartite motif containing 25)
- USF2 (upstream transcription factor 2, c-fos interacting)
- USP12 (ubiquitin specific peptidase 12)
- VAMP1 (vesicle associated membrane protein 1)
- VPS13A (vacuolar protein sorting 13 homolog A)
- WDR1 (WD repeat domain 1)
- WIPI2 (WD repeat domain, phosphoinositide interacting 2)
- ZNF286A (zinc finger protein 286A)
- ZNF480 (zinc finger protein 480)
- ZNF783 (zinc finger protein 783)

Decreased expression (100):
IRF2, RUSC2, TRIP10, SLC27A5, TLN1, ERAP2, NR2C2, ZNF8, SCAMP4, SAMD9, PLA2G4A, TESK2, MAP3K20, SLC26A6, METTL2B, CDK5RAP2, OSMR, PLA2G15, PITPNM1, LIG4, PCSK7, POLR1E, TUBG2, SERINC5, GNAZ,
NTHL1, MAN2C1, NMB, SLC25A10, PIEZO1, KBTBD4, ZW10, UBXN6, ERMP1, PTGES2, MON1B, FOXC1, ZDHHC11, OAS3, STAG3, TOGARAM1, HP1BP3, GNA13, STRN4, ZNF551, TPST2, RPP25, SLC22A4, PTDSS2, DHX38,
TSPYL4, PLCB3, ITGA3, TARS2, NOD1, TMEM183A, HEATR3, ZNF280D, OLFML2A, PARPBP, TBL1XR1, NVL, SCAMP5, SLC20A2, GMIP, TMEM242, PHKG2, TRPC4AP, SYNPO, TMEM131L, GPATCH3, CXCL2, RPAP2, GMPPA, PCF11,
INTS11, SLC35E3, LOC730101, FER, CBR1, LMNB2, NUDT3, IP6K2, DOCK1, NMRK1, MUL1, NPM3, SLC35H1, PLEKHA6, THOC6, COBL, CCDC68, PLCD1, MED22, TRAPPC2, ZNF767P, HCG4, ACTMAP, RNF123, HOXB9
